Lenalidomide (hemihydrate)_NCI-H23
Homo sapiens, Harmonizome dataset Tahoe Therapeutics Tahoe 100M Perturbation Atlas

Lenalidomide (hemihydrate) perturbation in NCI-H23 cell line (Tahoe Therapeutics)

Set type: drug perturbation
Association: gene-drug perturbation associations by differential expression of gene following drug perturbation
Measurement: gene expression by RNA-seq

Increased expression (100):
- KPNA4 (karyopherin subunit alpha 4)
- AKAP12 (A-kinase anchoring protein 12)
- TXNRD1 (thioredoxin reductase 1)
- SLC2A3 (solute carrier family 2 member 3)
- HERC4 (HECT and RLD domain containing E3 ubiquitin protein ligase 4)
- GRAMD1B (GRAM domain containing 1B)
- RTN4 (reticulon 4)
- SMURF2 (SMAD specific E3 ubiquitin protein ligase 2)
- TMEM41B (transmembrane protein 41B)
- SEMA3C (semaphorin 3C)
- ERO1A (endoplasmic reticulum oxidoreductase 1 alpha)
- JMJD1C (jumonji domain containing 1C)
- SLC4A7 (solute carrier family 4 member 7)
- KTN1 (kinectin 1)
- HIVEP2 (HIVEP zinc finger 2)
- RAB7A (RAB7A, member RAS oncogene family)
- CSNK1A1 (casein kinase 1 alpha 1)
- PCBP2 (poly(rC) binding protein 2)
- FBXO11 (F-box protein 11)
- NFAT5 (nuclear factor of activated T cells 5)
- ZFAND3 (zinc finger AN1-type containing 3)
- PHLDA1 (pleckstrin homology like domain family A member 1)
- STAT3 (signal transducer and activator of transcription 3)
- MARCHF4 (membrane associated ring-CH-type finger 4)
- HSPD1 (heat shock protein family D (Hsp60) member 1)
- EIF4G3 (eukaryotic translation initiation factor 4 gamma 3)
- ADAM17 (ADAM metallopeptidase domain 17)
- CHIC2 (cysteine rich hydrophobic domain 2)
- BIRC3 (baculoviral IAP repeat containing 3)
- SPRED2 (sprouty related EVH1 domain containing 2)
- GFPT1 (glutamine--fructose-6-phosphate transaminase 1)
- SCD (stearoyl-CoA desaturase)
- PKM (pyruvate kinase M1/2)
- NIPBL (NIPBL cohesin loading factor)
- ATP13A3 (ATPase 13A3)
- YES1 (YES proto-oncogene 1, Src family tyrosine kinase)
- DNAJC5 (DnaJ heat shock protein family (Hsp40) member C5)
- CDCP1 (CUB domain containing protein 1)
- MSN (moesin)
- WDR43 (WD repeat domain 43)
- YAP1 (Yes1 associated transcriptional regulator)
- SNAP25 (synaptosome associated protein 25)
- GBE1 (1,4-alpha-glucan branching enzyme 1)
- APLP2 (amyloid beta precursor like protein 2)
- PTP4A2 (protein tyrosine phosphatase 4A2)
- MMP12 (matrix metallopeptidase 12)
- ATF6 (activating transcription factor 6)
- USP9X (ubiquitin specific peptidase 9 X-linked)
- KMT2E (lysine methyltransferase 2E (inactive))
- RNF145 (ring finger protein 145)
- ETS1 (ETS proto-oncogene 1, transcription factor)
- ARPC2 (actin related protein 2/3 complex subunit 2)
- CTTNBP2NL (CTTNBP2 N-terminal like)
- SNX9 (sorting nexin 9)
- ELL2 (elongation factor for RNA polymerase II 2)
- SETX (senataxin)
- COPA (coat protein complex I subunit alpha)
- USP36 (ubiquitin specific peptidase 36)
- TRA2A (transformer 2 alpha homolog)
- VMP1 (vacuole membrane protein 1)
- ACTR3 (actin related protein 3)
- WSB1 (WD repeat and SOCS box containing 1)
- BTBD10 (BTB domain containing 10)
- SFPQ (splicing factor proline and glutamine rich)
- NOTCH2 (notch receptor 2)
- ZNF638 (zinc finger protein 638)
- HOMER1 (homer scaffold protein 1)
- HSP90AA1 (heat shock protein 90 alpha family class A member 1)
- KCMF1 (potassium channel modulatory factor 1)
- ERRFI1 (ERBB receptor feedback inhibitor 1)
- RBFOX2 (RNA binding fox-1 homolog 2)
- KLF7 (KLF transcription factor 7)
- PDLIM5 (PDZ and LIM domain 5)
- CDK17 (cyclin dependent kinase 17)
- ITCH (itchy E3 ubiquitin protein ligase)
- BRD2 (bromodomain containing 2)
- TBK1 (TANK binding kinase 1)
- ATP6V0A1 (ATPase H+ transporting V0 subunit a1)
- UBA6 (ubiquitin like modifier activating enzyme 6)
- ANXA5 (annexin A5)
- POTEF (POTE ankyrin domain family member F)
- PA2G4 (proliferation-associated 2G4)
- CHD1 (chromodomain helicase DNA binding protein 1)
- UAP1 (UDP-N-acetylglucosamine pyrophosphorylase 1)
- PABPC1 (poly(A) binding protein cytoplasmic 1)
- ERBIN (erbb2 interacting protein)
- BRD4 (bromodomain containing 4)
- RAP1B (RAP1B, member of RAS oncogene family)
- AFTPH (aftiphilin)
- P4HB (prolyl 4-hydroxylase subunit beta)
- CALD1 (caldesmon 1)
- CDK13 (cyclin dependent kinase 13)
- PPME1 (protein phosphatase methylesterase 1)
- UBAP2 (ubiquitin associated protein 2)
- WAC (WW domain containing adaptor with coiled-coil)
- REL (REL proto-oncogene, NF-kB subunit)
- SMURF1 (SMAD specific E3 ubiquitin protein ligase 1)
- TPM3 (tropomyosin 3)
- HIPK3 (homeodomain interacting protein kinase 3)
- TUBB6 (tubulin beta 6 class V)

Decreased expression (100):
GAPDH, RAD51B, TMSB10, ITPR2, PTMA, HNRNPA2B1, TFPI2, IMMP2L, THSD4, HSPA5, EXOC4, PDE4D, ATXN1, HMGA2, RYR3, CSDE1, RPL12, CALM2, TANC2, RPS21, RPL26, SHANK2, IGF1R, EIF4A1, NCOA7,
RPL5, TAS2R14, RPS3, H1-0, RNF213, RPL32, PRELID2, KDM4B, FMN1, SBF2, RPL23, BBX, MYL12A, TM4SF1, RPS15, HSP90B1, RPLP2, NUCKS1, AFF3, RPL19, DDX5, NACA, RPL34, WWOX, RPL37,
NCOR1, ZNF217, AHNAK, TPI1, ARFGEF2, YBX1, AEBP2, RIMS2, HSP90AB1, KCNMA1, TNRC6B, RPL17-C18orf32, PFKP, SMYD3, RAD21, PPP6R3, RPLP1, SMAD3, MTHFD1L, EFNA5, RPS19, SSB, BASP1, PDE10A, PRRC2C,
USP34, RPL8, EEF2, PCNX1, RERE, KIAA1328, RPS27, YWHAE, NPM1, PFN1, TBC1D22A, RACK1, SLC8A1, UBR5, CLIP1, MKI67, CANX, ATP5F1E, MYL12B, RPL13A, BRWD3, ATG7, DENND1A, BSG, RPS24
